Organism: Homo sapiens
Source: Harmonizome dataset Tahoe Therapeutics Tahoe 100M Perturbation Atlas
Set type: drug perturbation
Association: gene-drug perturbation associations by differential expression of gene following drug perturbation
Measurement: gene expression by RNA-seq

Increased expression (100):
PTMA, GOLGA4, SMYD3, MYH9, HSP90AB1, DSCAM, EEF2, TOP2A, WAC, TPX2, ATM, RAD51B, NAP1L1, CEP250, LRRFIP1, SETD5, PDE8A, PDPK1, EIF1, ANKRD11, SRRM2, SREK1, RPL37, RBM25, LUC7L3,
HNRNPU, SET, KIAA1328, RPL26, RPS12, SEPTIN2, NUMA1, UBR4, SPTBN1, TNIP1, AKAP13, BAZ2A, MRE11, XPO1, RBM39, PPP6R3, ERC1, TAS2R14, SBNO1, HMMR, CKAP5, HIVEP2, RPL4, APOLD1, ITCH,
MSN, ATP13A3, PNISR, UVRAG, TBC1D5, GIGYF2, DYNC2H1, KANSL1, H1-4, PHC3, EIF4B, RPL9, RORA, PRP4K, CDK5RAP2, RPL37A, NUFIP2, DIAPH3, BABAM2, BCLAF1, TM9SF2, KIAA1958, RPS17, ZNF609, ZNF292,
NCOR1, GARS1, TRIO, ABL1, USP47, EIF4H, AVL9, AKAP9, ATXN2, NACA, TNKS, NCAPD2, RPS27A, TNRC18, RPL23, SEC24A, HNRNPA2B1, DDX46, PCBP2, RAB6A, FOXJ3, UBE2O, PRKDC, ERBIN, CENPE

Decreased expression (100):
- GAPDH (glyceraldehyde-3-phosphate dehydrogenase)
- TMSB10 (thymosin beta 10)
- FNDC3B (fibronectin type III domain containing 3B)
- HSP90B1 (heat shock protein 90 beta family member 1)
- PLOD2 (procollagen-lysine,2-oxoglutarate 5-dioxygenase 2)
- MT2A (metallothionein 2A)
- ANXA2 (annexin A2)
- SERPINE2 (serpin family E member 2)
- HMGA2 (high mobility group AT-hook 2)
- ERO1A (endoplasmic reticulum oxidoreductase 1 alpha)
- TM4SF1 (transmembrane 4 L six family member 1)
- LDHA (lactate dehydrogenase A)
- CALM1 (calmodulin 1)
- HSP90AA1 (heat shock protein 90 alpha family class A member 1)
- SVIL (supervillin)
- POTEF (POTE ankyrin domain family member F)
- ITGA2 (integrin subunit alpha 2)
- IER3 (immediate early response 3)
- AKAP12 (A-kinase anchoring protein 12)
- RPLP1 (ribosomal protein lateral stalk subunit P1)
- SLC38A2 (solute carrier family 38 member 2)
- PNRC1 (proline rich nuclear receptor coactivator 1)
- CD44 (CD44 molecule (IN blood group))
- FTL (ferritin light chain)
- RBPJ (recombination signal binding protein for immunoglobulin kappa J region)
- ZSWIM6 (zinc finger SWIM-type containing 6)
- ANGPTL4 (angiopoietin like 4)
- NCEH1 (neutral cholesterol ester hydrolase 1)
- HSPA5 (heat shock protein family A (Hsp70) member 5)
- TMEM123 (transmembrane protein 123)
- TPT1 (tumor protein, translationally-controlled 1)
- H3-3B (H3.3 histone B)
- RPL35A (ribosomal protein L35a)
- LGALS1 (galectin 1)
- RIGI (RNA sensor RIG-I)
- INSIG1 (insulin induced gene 1)
- SETX (senataxin)
- DDX5 (DEAD-box helicase 5)
- GPRC5A (G protein-coupled receptor class C group 5 member A)
- SLC4A7 (solute carrier family 4 member 7)
- IGFBP3 (insulin like growth factor binding protein 3)
- KCNMA1 (potassium calcium-activated channel subfamily M alpha 1)
- SNX14 (sorting nexin 14)
- CD55 (CD55 molecule (Cromer blood group))
- IL1RAP (interleukin 1 receptor accessory protein)
- IFIT2 (interferon induced protein with tetratricopeptide repeats 2)
- PODXL (podocalyxin like)
- YWHAB (tyrosine 3-monooxygenase/tryptophan 5-monooxygenase activation protein beta)
- GNAQ (G protein subunit alpha q)
- KLF6 (KLF transcription factor 6)
- NDRG1 (N-myc downstream regulated 1)
- IFIT3 (interferon induced protein with tetratricopeptide repeats 3)
- SASH1 (SAM and SH3 domain containing 1)
- NT5E (5'-nucleotidase ecto)
- OSMR (oncostatin M receptor)
- ABTB2 (ankyrin repeat and BTB domain containing 2)
- RAI14 (retinoic acid induced 14)
- ERRFI1 (ERBB receptor feedback inhibitor 1)
- PALM2AKAP2 (PALM2 and AKAP2 fusion)
- FMN1 (formin 1)
- FAM177A1 (family with sequence similarity 177 member A1)
- NFE2L2 (NFE2 like bZIP transcription factor 2)
- MTHFD1L (methylenetetrahydrofolate dehydrogenase (NADP+ dependent) 1 like)
- MARCKS (myristoylated alanine rich protein kinase C substrate)
- KTN1 (kinectin 1)
- LDLR (low density lipoprotein receptor)
- RALGAPA1 (Ral GTPase activating protein catalytic subunit alpha 1)
- FAM3C (FAM3 metabolism regulating signaling molecule C)
- PMEPA1 (prostate transmembrane protein, androgen induced 1)
- SDC4 (syndecan 4)
- ANO6 (anoctamin 6)
- SH3KBP1 (SH3 domain containing kinase binding protein 1)
- EPAS1 (endothelial PAS domain protein 1)
- PRSS23 (serine protease 23)
- CAVIN1 (caveolae associated protein 1)
- VIM (vimentin)
- IL6ST (interleukin 6 cytokine family signal transducer)
- NPC1 (NPC intracellular cholesterol transporter 1)
- ANKRD37 (ankyrin repeat domain 37)
- FTH1 (ferritin heavy chain 1)
- PDGFA (platelet derived growth factor subunit A)
- DCBLD2 (discoidin, CUB and LCCL domain containing 2)
- ZFP36L1 (ZFP36 like 1 zinc finger CCCH-type)
- PRR16 (proline rich 16)
- SEMA4B (semaphorin 4B)
- TIMP1 (TIMP metallopeptidase inhibitor 1)
- PFN1 (profilin 1)
- LMAN1 (lectin, mannose binding 1)
- BTG1 (BTG anti-proliferation factor 1)
- ISG15 (ISG15 ubiquitin like modifier)
- CCND1 (cyclin D1)
- OASL (2'-5'-oligoadenylate synthetase like)
- RBMS1 (RNA binding motif single stranded interacting protein 1)
- ETS1 (ETS proto-oncogene 1, transcription factor)
- SPOCK1 (SPARC (osteonectin), cwcv and kazal like domains proteoglycan 1)
- UGCG (UDP-glucose ceramide glucosyltransferase)
- KDM3A (lysine demethylase 3A)
- DTNA (dystrobrevin alpha)
- JUND (JunD proto-oncogene, AP-1 transcription factor subunit)
- NFKBIZ (NFKB inhibitor zeta)

Gene set: Irinotecan (hydrochloride)_SW 1271
Irinotecan (hydrochloride) perturbation in SW 1271 cell line (Tahoe Therapeutics)
